Organism: Homo sapiens
Source: Enrichr library LINCS L1000 Chem Pert
Set type: genes differentially expressed after treatment with a drug or compound
Resource: https://clue.io/

Up-regulated or higher (40):
CTF1 KDSR CYP2A7P1 CDH3 SLC30A10 AKT1 CLEC10A CCDC144A CA14 PLSCR2 SLC27A3 GINS1 GDI2 CNPPD1 CLTB PTK2B SOD2 CDKN2D ASPN BBX C5 ENTPD4 BTF3P11 FAM13B EPOR
MNAT1 SPINK2 EPRS1 SLC29A1 SOX11 CEP76 C2CD5 SRC PCDH1 CACNB2 AGL THAP11 PCLAF PLP1 NOP14-AS1

Down-regulated or lower (31):
COL11A1, ADRB3, CHRNG, ACAA2, GNPAT, STAMBP, AURKA, DBP, APMAP, HLA-DRA, DNAI2, JMJD7, CHD3, NR3C1, NALF2, ELK4, ENPP1, HUS1, COL10A1, NR3C2, ITGA8, CDKN2A, DSN1, COPZ1, CDC14B,
IGF1R, APOA1, FKBP1A, ALOX5AP, LPCAT4, DSP

Gene list: CPC005 A375 24H-salubrinal-10.0
